S-nitrosoglutathione
Homo sapiens, Enrichr library LINCS L1000 Chem Pert Consensus Sigs

Set type: genes differentially expressed after treatment with a drug or compound
Resource: https://maayanlab.cloud/sigcom-lincs/#/Download

Up-regulated or higher (248):
ABI1, ADIRF, AGT, AKR1C1, AKR1C2, AKR1C3, ALDH1A1, ANKRD11, ANXA1, AQP3, AREG, ARL3, ATF1, ATP11B, ATP6V0E2, ATP6V1D, AUTS2, AZIN1, BAMBI, BBOX1, BEX4, BNIP3L, BTG3, C5AR1, CALR,
CASP1, CASP4, CCN1, CD27, CD320, CD48, CD52, CD55, CD69, CD99, CDKN1B, CEACAM6, CETN2, CFLAR, CGRRF1, CHAC1, CHL1, CIAO3, CLCA1, CLEC11A, CLIC5, CLU, CNIH1, COA3, COBL,
COPS4, COX7A1, COXFA4, CPA3, CPNE1, CRISP3, CSGALNACT2, CST7, CTNNBL1, CTSG, CYCS, CYP1A1, CYP4B1, CYTIP, DCK, DCTN6, DCUN1D4, DDX10, DDX3Y, DEFB1, DIPK1A, DNAJB9, DOK5, DPEP1, DYNC1LI1,
E2F2, EAPP, ECM1, EFEMP1, EIF1AY, EIF1B, ELOVL1, EMP1, EVI2A, EZR, F3, FABP5, FAM107A, FAS, FASN, FBLN5, FBN2, FGF2, FGFR4, FOXF1, GATA2, GGH, GIMAP4, GNAS, GPNMB,
GPRC5A, GREM1, GRIA2, GSTM3, HGD, HIGD1A, HSBP1, HSPA2, ICAM2, ID3, ID4, IFIT5, IFITM3, IMPA2, ITM2C, JAM3, JCHAIN, JMJD6, KCNE4, KCNJ15, KDM5D, KLHL21, KLK10, KLRB1, KRT10,
KRT17, KRT18, KRT20, KRT23, LCN2, LEPROTL1, LGALS3, LIPA, LSM5, LTF, LYRM1, MAFF, MANSC1, MAP2K6, MAP7, MME, MRPL22, MRPS35, MSLN, MSRA, MUC16, MXRA7, NAV3, NDN, NEBL,
NIPSNAP2, NNMT, NXT1, OPN3, OSER1, P4HTM, PAMR1, PCK1, PDGFRA, PDZK1IP1, PID1, PLAAT3, PLAUR, PLEKHB1, PLEKHF2, PLIN2, PLS1, PMAIP1, PRDX2, PRELID3B, PSD3, PTGER3, PTPRD, PTX3, RAB11A,
RAB15, RAB32, RAP2C, RBP4, RBPMS, RCAN1, RELB, RGCC, RIPOR2, RP2, RPA3, RPS4Y1, RUBCNL, RUVBL1, S100A12, S100A2, S100A8, S100A9, S100P, SAR1B, SCAND1, SCRG1, SELENOF, SEMA3A, SERPINA1,
SERPINA3, SERPINB1, SERPINE2, SFN, SGCB, SIVA1, SKAP1, SKP1, SLC16A7, SLC22A4, SLC4A4, SLC75A1, SLCO4A1, SNCA, SNRPG, SOWAHC, SPON1, SSBP2, SST, STK17A, STXBP1, STXBP6, TACSTD2, TCF21, TCL1A,
TGIF1, THBS1, TIMP3, TMEM231, TMEM47, TMX4, TNFAIP8, TNFRSF11B, TP53BP2, TPM4, TPPP3, TPSAB1, TRAPPC6A, TSG101, TUBB2A, UBL3, UFM1, UPP1, YTHDF1, ZCCHC10, ZEB2, ZFP36L1, ZNF395

Down-regulated or lower (245):
ABCF1, ACADVL, ACKR3, ADGRE1, AFF1, AGR2, AHNAK, AIM2, AK4, AKAP8, AKAP8L, ALDH3A2, ALG13, ANO1, AOPEP, ARGLU1, ASCL1, ASS1, ATP8A1, ATP8B4, BAG3, BCHE, BEX1, BID, BMP4,
C9, CADM1, CALCA, CANX, CAPRIN2, CCNB1, CCNL2, CCR9, CD163, CD1A, CDH3, CDK19, CDK5RAP3, CEBPB, CELSR2, CENPE, CFD, CHGB, CHKA, CHST15, CLK2, CMTR1, COL1A2, COL4A1, COL4A2,
COL4A5, COL4A6, CP, CRABP1, CSGALNACT1, CTBP2, CTTN, CXCL12, CXCL2, CXCL3, CXCL5, CXCL9, CYP1B1, CYP2E1, DCBLD2, DDIT4, DEPTOR, DHCR24, DIO2, DIRAS3, DNAJA3, DNAJB6, DNAJC12, DPP8, DPYSL2,
EIF2S3, EIF4G1, EIF5A, EIF5B, ERAP2, ERBB4, ERMP1, FADD, FBXW2, FHOD3, FOXG1, FUBP1, GADD45A, GALNT7, GNA11, GNA14, GOLGA8A, GOLGA8H, GRAMD4, GSN, HACD3, HDAC6, HMGN3, HNRNPAB, HOMER2,
HSD17B6, HSP90B1, IGF1, INPPL1, INSR, IRF8, ITPR3, JAG2, KAZN, KCTD14, KHDC4, KIAA0930, KIF5C, KYNU, LAMP5, LAP3, LAT2, LBP, LONP2, LSR, LTA4H, LTBP3, LUC7L3, MAGEA11, MAGEA12,
MAGEA3, MAGEA4, MAGEA6, MLEC, MLPH, MN1, MT1F, MT1G, MT1H, MT1HL1, MT1X, MT2A, MTUS1, MYBPC1, MYO7A, NBPF10, NCAM1, NCOR2, NFATC3, NFKBIA, NKTR, NMU, NOTCH2, NOTCH2NLA, NPIPA1,
NUAK1, NUSAP1, OAT, OGT, P2RX5, PAX8, PCNA, PER3, PIEZO2, PILRB, PLK2, PLOD2, PLXND1, PNISR, PNN, POLG2, PON3, PPFIA1, PPP3CA, PRAME, PRPF4, PSMD4, PTGER4, PWP1, PWWP3A,
RAD23B, RALGDS, RAP2A, RARRES1, RBM47, RFX5, RND3, RNF167, RRBP1, RTCA, RXRA, RXYLT1, SEC14L1, SEMA3C, SETBP1, SETD5, SGPL1, SHB, SHC1, SHMT2, SLC12A2, SLC25A13, SLC26A2, SLC2A5, SLC39A14,
SLIT3, SNRNP70, SOD1, SOX4, SOX9, SPATA20, SPINK2, SPINT2, SPRY1, SRRM2, SRSF1, ST6GALNAC2, STC1, STEAP3, SULT1C2, SUPV3L1, SVIL, SYT17, TAOK3, TARBP1, TBX3, TCF7L1, TDO2, TENT5A, TESC,
TFF1, TFF3, TIA1, TNFAIP2, TNNT1, TPD52, TPTE, TUG1, TXNIP, TYMS, UCHL1, UPF3A, UPF3B, VEGFA, VNN1, WSB1, ZBTB35, ZNF532, ZNF638, ZNF692
